# CPC017 A549 6H-ag 494-10.0

Organism: Homo sapiens
Source: Enrichr library LINCS L1000 Chem Pert
Set type: genes differentially expressed after treatment with a drug or compound
Resource: https://clue.io/

Up-regulated or higher (76):
- ZYX (zyxin)
- PRPF4 (pre-mRNA splicing tri-snRNP complex factor PRPF4)
- POLR2I (RNA polymerase II subunit I)
- RASGRP2 (RAS guanyl releasing protein 2)
- ZSCAN12 (zinc finger and SCAN domain containing 12)
- AOX1 (aldehyde oxidase 1)
- LAMA2 (laminin subunit alpha 2)
- ZPBP (zona pellucida binding protein)
- MLEC (malectin)
- MTMR7 (myotubularin related protein 7)
- NR4A3 (nuclear receptor subfamily 4 group A member 3)
- CRYGC (crystallin gamma C)
- ITGA4 (integrin subunit alpha 4)
- PUS7L (pseudouridine synthase 7 like)
- HDGFL3 (HDGF like 3)
- PRAF2 (PRA1 domain family member 2)
- NCR1 (natural cytotoxicity triggering receptor 1)
- ZNF93 (zinc finger protein 93)
- RAP2A (RAP2A, member of RAS oncogene family)
- PRAMEF12 (PRAME family member 12)
- GNAT1 (G protein subunit alpha transducin 1)
- ZNF84 (zinc finger protein 84)
- C5 (complement C5)
- CBLL1 (Cbl proto-oncogene like 1)
- TAPBPL (TAP binding protein like)
- ZNF783 (zinc finger protein 783)
- H2BC8 (H2B clustered histone 8)
- DNMT1 (DNA methyltransferase 1)
- ARHGEF18 (Rho/Rac guanine nucleotide exchange factor 18)
- KCND2 (potassium voltage-gated channel subfamily D member 2)
- IL5RA (interleukin 5 receptor subunit alpha)
- KCNJ16 (potassium inwardly rectifying channel subfamily J member 16)
- PRAMEF11 (PRAME family member 11)
- BIRC2 (baculoviral IAP repeat containing 2)
- ZNF79 (zinc finger protein 79)
- UCP3 (uncoupling protein 3)
- PPP1R7 (protein phosphatase 1 regulatory subunit 7)
- POLR1HASP (POLR1H antisense, pseudogene)
- ZNRF4 (zinc and ring finger 4)
- PCBD1 (pterin-4 alpha-carbinolamine dehydratase 1)
- ACAA1 (acetyl-CoA acyltransferase 1)
- MEIS3P1 (Meis homeobox 3 pseudogene 1)
- EXT1 (exostosin glycosyltransferase 1)
- ERG28 (ergosterol biosynthesis 28 homolog)
- GCLC (glutamate-cysteine ligase catalytic subunit)
- PAGR1 (PAXIP1 associated glutamate rich protein 1)
- ABR (ABR activator of RhoGEF and GTPase)
- MAP2K2 (mitogen-activated protein kinase kinase 2)
- NCR3 (natural cytotoxicity triggering receptor 3)
- ZNF839 (zinc finger protein 839)
- CRYGB (crystallin gamma B)
- ZP2 (zona pellucida glycoprotein 2)
- AKAP13 (A-kinase anchoring protein 13)
- CCL2 (C-C motif chemokine ligand 2)
- EPHA3 (EPH receptor A3)
- DUSP7 (dual specificity phosphatase 7)
- FTSJ1 (FtsJ RNA 2'-O-methyltransferase 1)
- ITPR1 (inositol 1,4,5-trisphosphate receptor type 1)
- ZNHIT6 (zinc finger HIT-type containing 6)
- NEU2 (neuraminidase 2)
- DICER1 (dicer 1, ribonuclease III)
- CEP76 (centrosomal protein 76)
- NBR1 (NBR1 autophagy cargo receptor)
- GRN (granulin precursor)
- HNF4A (hepatocyte nuclear factor 4 alpha)
- COPS8 (COP9 signalosome subunit 8)
- PPFIBP2 (PPFIB scaffold protein 2)
- CPD (carboxypeptidase D)
- ZNHIT2 (zinc finger HIT-type containing 2)
- ITGB1BP1 (integrin subunit beta 1 binding protein 1)
- KLHL9 (kelch like family member 9)
- INTS9 (integrator complex subunit 9)
- CR2 (complement C3d receptor 2)
- UBE3C (ubiquitin protein ligase E3C)
- CCKBR (cholecystokinin B receptor)
- PTMA (prothymosin alpha)

Down-regulated or lower (47):
CACNG4, FAM149B1, ALDH3A2, HLF, BGN, BID, DNASE1L1, MYLK, ACYP2, DR1, ATF4, SBSPON, XBP1, EHMT1, CACNG5, CDC14B, MYO1F, CUL5, HADH, HLTF, ABHD5, CCL7, CXCR1, CCL5, DPY19L4,
TBPL1, SEC22B, ATP6V0E2, SZRD1, BNC2, CIB2, ERBIN, CLN5, H1-6, CEBPE, DNPH1, GAS2, VIPAS39, BRD3, EBAG9, HLA-DRA, FGFR2, CACFD1, CAPRIN2, APMAP, AK2, CDC14A
